# Aspirin_HepG2/C3A

Organism: Homo sapiens
Source: Harmonizome dataset Tahoe Therapeutics Tahoe 100M Perturbation Atlas
Set type: drug perturbation
Association: gene-drug perturbation associations by differential expression of gene following drug perturbation
Measurement: gene expression by RNA-seq

Aspirin perturbation in HepG2/C3A cell line (Tahoe Therapeutics)

Increased expression (100):
- C3 (complement C3)
- EEF2 (eukaryotic translation elongation factor 2)
- IGF2 (insulin like growth factor 2)
- FBF1 (Fas binding factor 1)
- ITGA2 (integrin subunit alpha 2)
- VCL (vinculin)
- VEGFA (vascular endothelial growth factor A)
- FN1 (fibronectin 1)
- TF (transferrin)
- DLC1 (DLC1 Rho GTPase activating protein)
- DSPP (dentin sialophosphoprotein)
- SAMD4A (sterile alpha motif domain containing 4A)
- MAP4K4 (mitogen-activated protein kinase kinase kinase kinase 4)
- ERRFI1 (ERBB receptor feedback inhibitor 1)
- PAWR (pro-apoptotic WT1 regulator)
- SPTBN1 (spectrin beta, non-erythrocytic 1)
- SMAD3 (SMAD family member 3)
- ITGB1 (integrin subunit beta 1)
- MRTFA (myocardin related transcription factor A)
- EEF1A1 (eukaryotic translation elongation factor 1 alpha 1)
- LCOR (ligand dependent nuclear receptor corepressor)
- FAM107B (family with sequence similarity 107 member B)
- SORL1 (sortilin related receptor 1)
- MAML2 (mastermind like transcriptional coactivator 2)
- PLOD2 (procollagen-lysine,2-oxoglutarate 5-dioxygenase 2)
- EIF3A (eukaryotic translation initiation factor 3 subunit A)
- RPL3 (ribosomal protein L3)
- AFDN (afadin, adherens junction formation factor)
- FOXO1 (forkhead box O1)
- TNS1 (tensin 1)
- GPC6 (glypican 6)
- FILIP1L (filamin A interacting protein 1 like)
- MYH9 (myosin heavy chain 9)
- NKD1 (NKD inhibitor of Wnt signaling pathway 1)
- BCL2L1 (BCL2 like 1)
- SLC38A2 (solute carrier family 38 member 2)
- AKAP12 (A-kinase anchoring protein 12)
- GPAM (glycerol-3-phosphate acyltransferase, mitochondrial)
- PICALM (phosphatidylinositol binding clathrin assembly protein)
- ARHGAP9 (Rho GTPase activating protein 9)
- CPE (carboxypeptidase E)
- JAG1 (jagged canonical Notch ligand 1)
- FAT1 (FAT atypical cadherin 1)
- ABTB3 (ankyrin repeat and BTB domain containing 3)
- ITGAV (integrin subunit alpha V)
- MBNL2 (muscleblind like splicing regulator 2)
- MACF1 (microtubule actin crosslinking factor 1)
- CFB (complement factor B)
- APLP2 (amyloid beta precursor like protein 2)
- EHBP1 (EH domain binding protein 1)
- KIF1B (kinesin family member 1B)
- PDLIM5 (PDZ and LIM domain 5)
- NPM1 (nucleophosmin 1)
- PTPRM (protein tyrosine phosphatase receptor type M)
- RALGAPA2 (Ral GTPase activating protein catalytic subunit alpha 2)
- ATP1A4 (ATPase Na+/K+ transporting subunit alpha 4)
- EIF4B (eukaryotic translation initiation factor 4B)
- IQSEC1 (IQ motif and Sec7 domain ArfGEF 1)
- MYO1E (myosin IE)
- TUFT1 (tuftelin 1)
- HIVEP2 (HIVEP zinc finger 2)
- PRAG1 (PEAK1 related, kinase-activating pseudokinase 1)
- ZEB1 (zinc finger E-box binding homeobox 1)
- SDC2 (syndecan 2)
- CYP24A1 (cytochrome P450 family 24 subfamily A member 1)
- ARHGEF18 (Rho/Rac guanine nucleotide exchange factor 18)
- ITCH (itchy E3 ubiquitin protein ligase)
- SHB (SH2 domain containing adaptor protein B)
- TRIM26 (tripartite motif containing 26)
- ADIPOR2 (adiponectin receptor 2)
- EML4 (EMAP like 4)
- CCN2 (cellular communication network factor 2)
- SRGAP1 (SLIT-ROBO Rho GTPase activating protein 1)
- FNDC3B (fibronectin type III domain containing 3B)
- CCNY (cyclin Y)
- WDR43 (WD repeat domain 43)
- SFTPA2 (surfactant protein A2)
- SLC20A1 (solute carrier family 20 member 1)
- CPEB4 (cytoplasmic polyadenylation element binding protein 4)
- UBASH3B (ubiquitin associated and SH3 domain containing B)
- PCBP2 (poly(rC) binding protein 2)
- PEG10 (paternally expressed 10)
- HSPA8 (heat shock protein family A (Hsp70) member 8)
- LAMC1 (laminin subunit gamma 1)
- TMEM181 (transmembrane protein 181)
- PPARD (peroxisome proliferator activated receptor delta)
- DIAPH1 (diaphanous related formin 1)
- TOMM20 (translocase of outer mitochondrial membrane 20)
- TCIM (transcriptional and immune response regulator)
- IGF1R (insulin like growth factor 1 receptor)
- FLNB (filamin B)
- OSBPL8 (oxysterol binding protein like 8)
- TRIM24 (tripartite motif containing 24)
- SRRM1 (serine and arginine repetitive matrix 1)
- LMCD1 (LIM and cysteine rich domains 1)
- NR3C1 (nuclear receptor subfamily 3 group C member 1)
- BCAR3 (BCAR3 adaptor protein, NSP family member)
- COL7A1 (collagen type VII alpha 1 chain)
- PHF10 (PHD finger protein 10)
- DNAH17 (dynein axonemal heavy chain 17)

Decreased expression (100):
SERPINA1, TPT1, MT2A, GAPDH, IGFBP1, TIMP1, FTL, RPS8, RPS6, RPLP1, RPS24, APOA2, RPL35A, HSPA5, RPS19, SERPINE1, ENO1, RPL12, TMSB10, RPL34, KDM3A, APOB, RPL37A, MARCKS, RPL11,
TFPI, TM4SF1, HSP90B1, RPS29, RPLP2, ACSL4, DDIT4, RPLP0, RPS23, H1-0, ERO1A, HSP90AA1, RPL23, EIF1, DTNA, PNRC1, RPS21, ZMYND8, IRF2BP2, RPL32, SBF2, LRMDA, ARID4B, HMGA1, GPC3,
RPS27A, RPS25, RPL31, CCL20, ZNF292, RPS16, FMNL2, PTMA, RRBP1, TMEM123, RPL19, RPS14, HSPD1, WDR45B, RPL27, RPL9, RPL36, TAX1BP1, PDIA3, S100A9, RPL37, RPS11, BPTF, RPL26, TOP1,
SQSTM1, PTK2, TRA2A, STAU1, NAMPT, S100A10, RPS10, PERP, RPL8, AMBP, YWHAZ, COPB1, EXT1, RPS3, RPS5, ARFGEF2, NUCKS1, P4HA1, BABAM2, GNAS, MAP3K2, ATP5F1E, HNRNPA2B1, PGK1, NIPBL
